Gene set: EGR1 KO MOUSE GSE16974 CREEDSID GENE 552
Species: Mus musculus
Database: Enrichr library TF Perturbations Followed by Expression
Study: GSE16974
Set type: genes differentially expressed after knockdown, knockout, mutation or overexpression of the named gene
Resource: http://www.ncbi.nlm.nih.gov/geo/

Up-regulated or higher (254):
Acadm, Adnp, Akr1a1, Amd1, Anapc13, Anp32e, Apoe, Appl2, Arl3, Atp5f1a, Atp5f1c, Atp5f1d, Atp5f1e, Atp5mc3, Atp5mk, Atp5pd, Atp5po, Atp6ap2, Atp6v1c1, Bbs5, Bnip3, C12ORF57, C1qbp, Cacna2d3, Cadm1,
Calb2, Ccdc126, Cd81, Cdipt, Cggbp1, Chchd10, Chmp4b, Cirbp, Ckb, Clu, Cnga1, Cnih1, Cntd1, Col6a1, Col9a1, Coq7, Cox4i1, Cox5b, Cox6a1, Cox6b1, Cox7a2, Coxfa4, Cplx3, Cpsf1, Cse1l,
Cst3, Ctnnb1, Cyc1, Dbp, Rho, Ebpl, Eef1a1, Eef1e1, Egr1, Ei24, Eif1, Eif3c, Eif3f, Eif3g, Elp2, Eno1, Extl2, Fau, Fbxw11, Fnta, Fscn1, Gars1, Gas5, Gcsh, Glmn,
Glrx5, Gnat2, Gnb5, Gng3, Gprasp1, Gpx4, Grina, Gstm5, Guca1a, Guca1b, Guk1, Hacd3, Higd2a, Hk2, Hmgb3, Hmgn3, Hnrnpa0, Hnrnpdl, Hpcal1, Htra1, Il5, Ip6k2, Itm2c, Klc3, Klf9,
Krt18, Lamp1, Lamtor1, Larp4b, Nrl, Ldha, Mcfd2, Mff, Micos10, MT2A, Myl12b, Nae1, Ndufa5, Ndufa8, Ndufa9, Ndufb11, Ndufb3, Ndufb7, Ndufb9, Ndufc2, Ndufs2, Ndufs6, Ndufs7, Ndufv2, Ndufv3,
Nefl, Nfkbia, Nme2, Nsmce4a, Opn1mw, Pabpn1, Parl, Pcbp3, Pcna, Pdcd5, Pebp1, Pfkm, Phpt1, Pitpnm1, Plcxd2, Polr2b, Polr2g, Ppia, Ppm1b, Ppp2ca, Ppp2r1a, Prnp, Prpf19, Psma2, Psmb3,
Psmb4, Psmd14, Ptgds, Pttg1, Qdpr, Rab5a, Rbm3, Rbm7, Rbp1, Rbp3, Reep6, Rgr, Rhob, Rnf187, Sag, Romo1, Rp1l1, Rpl10, Rpl10a, Rpl11, Rpl12, Rpl15, Rpl18, Rpl18a, Rpl22,
Rpl23, Rpl24, Rpl27a, Rpl28, Rpl3, Rpl32, Rpl34, Rpl36, Rpl36a, Rpl37a, Rpl4, Rpl5, Rpl6, Rpl7a, Rpl9, Rplp0, Rplp1, Rplp2, Rps14, Rps15, Rps17, Rps2, Rps28, Rps3, Rps4x,
Rps5, Rps7, Rps8, Rpsa, Rragc, Rtbdn, Rwdd4a, Saraf, Sdf2, Selenbp1, Selenop, Selenow, Slc12a5, Slc25a3, Slc2a1, Slc4a10, Snap47, Snhg8, Snrnp27, Snrpb, Snrpd2, Snx17, Sqstm1, Sucla2, Sumo2,
Tab3, Tceal9, Me1, Tcp1, Tecr, Timm23, Tkt, Tlcd5, Tma7, Tmem165, Tmx2, Trim28, Trmt112, Tsc22d1, Ttr, Tuba1b, Tulp1, Uba52, Uckl1, Unc119, Uqcrb, Uqcrfs1, Usp2, Vdac2, Vsx2,
Vti1b, Wdr11, Wdr17, Zranb2

Down-regulated or lower (275):
Abhd17b Abhd3 Acsl3 Actb Actg1 Adipor1 Ago2 Agpat3 Agtpbp1 Aldoa Mak Amer2 Aplp1 App Atp11a Atp1a3 Atp1b1 Atp1b2 Atp5f1b Atp5pb Atp6v0c Atp6v0e2 Atp6v1a Basp1 Btg1
C1ql1 Cabp4 Cacybp Cadps Calm1 Calr Canx Ccdc24 Ccni Ccnl1 Cct5 Cdc50a Cdhr1 Cdkn1b Cds1 Celf4 Cep290 Cerk Cfl1 Chchd2 Chtop Cited2 Clcn3 Clip3 Cnbp
Cnot6 Cpe Crx Cryaa Cryba1 Crygb Crygs Csde1 Ctbp2 Dapl1 Dbi Ddx17 Ddx5 Dmxl1 Dmxl2 Dnaja1 Dstn Eef1a2 Eid1 Eif3i Elmod1 Elovl2 Elovl4 Eno2 Epm2aip1
Ero1a Fam169a Fam53c Fbxl16 Fbxl5 Fbxo11 Rufy3 Gabarapl1 Gad1 Gnai2 Gnao1 Gnat1 Gnb3 Gngt1 Got1 Gpr37 H2az1 H2bc4 H3f3a Hipk3 Hk1 Hmgcs1 Hmgn1 Hnrnpa2b1 Hnrnpab
Hnrnpf Hnrnph1 Hnrnph2 Hsp90aa1 Hsp90ab1 Hsp90b1 Hspa1b Hspa5 Hspa8 Impa1 Insm1 Ivns1abp Kcnab2 Kcnb1 Kcne2 Khdrbs3 Kif5b Klc1 Klhl18 Lgalsl Lpgat1 Lrit1 Lrit2 Mab21l1 Macroh2a1
Malat1 Map1b Marcks Matr3 Mdh1 Mest Mgarp Mlf2 Mllt6 Mpp4 Mreg Mtch1 Mtm1 Naca Nap1l1 Napb Ndfip1 Ndrg3 Ndufb6 Ndufs5 Nedd4 Nefm Neurod1 Neurod4 Nlk
Npepps Nptn Nr4a1 Nrep Oaz1 Opn1sw Osbp2 Otx2 Pabpc1 Pam16 Pcbp1 Pcbp4 Pcdhb9 Pcmtd2 Pcp4 Pdc Pdcl Pde6a Pde6g Pde8b Pdxp Pfkp Pgam1 Pja2 Pkm
Pla2g7 Ppef2 Ppp1ca Ppp1cb Psip1 Psmc4 Psmd6 Psmd8 Ptges3 Ptma Ptp4a3 R3hdm2 Rab2a Rab6a Rad21 Ran Rap1gds1 Rcvrn Rgs9bp Rlbp1 Ro60 Rom1 Rorb Rp1 Rpgrip1
Rpl13a Rps10 Rps15a Rps24 Rps25 Rps27a Rps29 Rsrp1 Rtn3 Scoc Selenok Septin4 Septin5 Septin7 Serinc1 Sfpq Sgk1 Sik2 Sirt1 Slc16a6 Slc17a7 Slc24a1 Slc24a3 Slc25a23 Slc25a4
Slc4a7 Snap25 Sncb Srrm2 Srsf1 Srsf5 Stk35 Sumo1 Synj1 Synpr Syp Syt4 Taok3 Thy1 Tlcd3b Tle5 Tmbim6 Tmem237 Tmem50b Tmem59l Tmsb10 Tob1 Tob2 Tomm20 Tpi1
Tppp Tra2a Trim2 Trim32 Tspyl1 Tubb2a Ube2e1 Ubl3 Ubxn2a Uqcrc2 Usp33 Vamp2 Vbp1 Vcp Vopp1 Wbp2 Wsb1 Xiap Ybx1 Ybx3 Ywhae Ywhag Ywhaq Ywhaz Zbtb18
